Gene list: CPC001 VCAP 6H-jak3 inhibitor vi-10.0
Species: Homo sapiens
Database: Enrichr library LINCS L1000 Chem Pert
Set type: genes differentially expressed after treatment with a drug or compound
Resource: https://clue.io/

Up-regulated or higher (62):
- DTNA (dystrobrevin alpha)
- CREB1 (cAMP responsive element binding protein 1)
- ALOX5AP (arachidonate 5-lipoxygenase activating protein)
- SEC23A (SEC23 homolog A, COPII component)
- DBP (D-box binding PAR bZIP transcription factor)
- PFDN1 (prefoldin subunit 1)
- IDH3A (isocitrate dehydrogenase (NAD(+)) 3 catalytic subunit alpha)
- CACNA1I (calcium voltage-gated channel subunit alpha1 I)
- ACAA2 (acetyl-CoA acyltransferase 2)
- CLOCK (clock circadian regulator)
- ALDH7A1 (aldehyde dehydrogenase 7 family member A1)
- PPP2R5B (protein phosphatase 2 regulatory subunit B'beta)
- CCKAR (cholecystokinin A receptor)
- ATP5MJ (ATP synthase membrane subunit j)
- TBC1D1 (TBC1 domain family member 1)
- WASHC3 (WASH complex subunit 3)
- PGRMC1 (progesterone receptor membrane component 1)
- HOXB8 (homeobox B8)
- AQP1 (aquaporin 1 (Colton blood group))
- WSB1 (WD repeat and SOCS box containing 1)
- RFC5 (replication factor C subunit 5)
- DCUN1D4 (defective in cullin neddylation 1 domain containing 4)
- DBI (diazepam binding inhibitor, acyl-CoA binding protein)
- HLA-DRA (major histocompatibility complex, class II, DR alpha)
- ICOS (inducible T cell costimulator)
- TCP11L1 (t-complex 11 like 1)
- CHMP6 (charged multivesicular body protein 6)
- CASKIN2 (CASK interacting protein 2)
- P4HTM (prolyl 4-hydroxylase, transmembrane)
- AP2S1 (adaptor related protein complex 2 subunit sigma 1)
- P2RY14 (purinergic receptor P2Y14)
- HFE (homeostatic iron regulator)
- DEPDC1 (DEP domain containing 1)
- DNAH6 (dynein axonemal heavy chain 6)
- EDEM3 (ER degradation enhancing alpha-mannosidase like protein 3)
- TANC2 (tetratricopeptide repeat, ankyrin repeat and coiled-coil containing 2)
- RBCK1 (RANBP2-type and C3HC4-type zinc finger containing 1)
- PLCB3 (phospholipase C beta 3)
- TBC1D9 (TBC1 domain family member 9)
- PDE4DIP (phosphodiesterase 4D interacting protein)
- EPS8L2 (EPS8 signaling adaptor L2)
- NABP1 (nucleic acid binding protein 1)
- ATN1 (atrophin 1)
- DNPH1 (2'-deoxynucleoside 5'-phosphate N-hydrolase 1)
- ARL4C (ARF like GTPase 4C)
- GABRA6 (gamma-aminobutyric acid type A receptor subunit alpha6)
- ECHDC2 (enoyl-CoA hydratase domain containing 2)
- P2RY2 (purinergic receptor P2Y2)
- DYRK1B (dual specificity tyrosine phosphorylation regulated kinase 1B)
- ITCH (itchy E3 ubiquitin protein ligase)
- EBF2 (EBF transcription factor 2)
- CHML (CHM like Rab escort protein)
- BRD3OS (BRD3 opposite strand)
- CRBN (cereblon)
- PTPA (protein phosphatase 2 phosphatase activator)
- AASS (aminoadipate-semialdehyde synthase)
- KIR3DL1 (killer cell immunoglobulin like receptor, three Ig domains and long cytoplasmic tail 1)
- IL16 (interleukin 16)
- NPHS1 (NPHS1 adhesion molecule, nephrin)
- HTR5A (5-hydroxytryptamine receptor 5A)
- LIG3 (DNA ligase 3)
- PTPRC (protein tyrosine phosphatase receptor type C)

Down-regulated or lower (113):
- AAGAB (alpha and gamma adaptin binding protein)
- AASDHPPT (aminoadipate-semialdehyde dehydrogenase-phosphopantetheinyl transferase)
- ABHD2 (abhydrolase domain containing 2, acylglycerol lipase)
- ACOT9 (acyl-CoA thioesterase 9)
- ACSBG1 (acyl-CoA synthetase bubblegum family member 1)
- ADAMTS12 (ADAM metallopeptidase with thrombospondin type 1 motif 12)
- ADGRB3 (adhesion G protein-coupled receptor B3)
- ADGRE3 (adhesion G protein-coupled receptor E3)
- ADI1 (acireductone dioxygenase 1)
- ANKRD27 (ankyrin repeat domain 27)
- APOC4 (apolipoprotein C4)
- APOD (apolipoprotein D)
- APOE (apolipoprotein E)
- APP (amyloid beta precursor protein)
- APPBP2 (amyloid beta precursor protein binding protein 2)
- AQP5 (aquaporin 5)
- ARMC8 (armadillo repeat containing 8)
- ASAH1 (N-acylsphingosine amidohydrolase 1)
- ASGR2 (asialoglycoprotein receptor 2)
- ASH1L (ASH1 like histone lysine methyltransferase)
- ATF6 (activating transcription factor 6)
- BAD (BCL2 associated agonist of cell death)
- BCAM (basal cell adhesion molecule (Lutheran blood group))
- BCAP29 (B cell receptor associated protein 29)
- BLCAP (BLCAP apoptosis inducing factor)
- BOLA1 (bolA family member 1)
- BRCA2 (BRCA2 DNA repair associated)
- BTN3A1 (butyrophilin subfamily 3 member A1)
- CAPNS1 (calpain small subunit 1)
- CAPRIN1 (cell cycle associated protein 1)
- CASP6 (caspase 6)
- CCDC170 (coiled-coil domain containing 170)
- CCNH (cyclin H)
- CCNL2 (cyclin L2)
- CCT8L2 (chaperonin containing TCP1 subunit 8 like 2)
- CD47 (CD47 molecule)
- CD84 (CD84 molecule)
- CDC42 (cell division cycle 42)
- CDC45 (cell division cycle 45)
- CENPS (centromere protein S)
- CHD9 (chromodomain helicase DNA binding protein 9)
- CHRDL1 (chordin like 1)
- CHRNA4 (cholinergic receptor nicotinic alpha 4 subunit)
- CLDN9 (claudin 9)
- CNOT4 (CCR4-NOT transcription complex subunit 4)
- COASY (Coenzyme A synthase)
- COG7 (component of oligomeric golgi complex 7)
- COMMD4 (COMM domain containing 4)
- CPEB3 (cytoplasmic polyadenylation element binding protein 3)
- CPNE1 (copine 1)
- CPSF6 (cleavage and polyadenylation specific factor 6)
- CR2 (complement C3d receptor 2)
- CREBL2 (cAMP responsive element binding protein like 2)
- CRHR2 (corticotropin releasing hormone receptor 2)
- CTDSPL (CTD small phosphatase like)
- CTSE (cathepsin E)
- DEGS1 (delta 4-desaturase, sphingolipid 1)
- DMRT1 (doublesex and mab-3 related transcription factor 1)
- DNAJC15 (DnaJ heat shock protein family (Hsp40) member C15)
- DSG2 (desmoglein 2)
- EEA1 (early endosome antigen 1)
- EGR1 (early growth response 1)
- EIF1AX (eukaryotic translation initiation factor 1A X-linked)
- ELAC2 (elaC ribonuclease Z 2)
- ELAVL1 (ELAV like RNA binding protein 1)
- FAM120A (family with sequence similarity 120 member A)
- FERMT2 (FERM domain containing kindlin 2)
- FEZ1 (fasciculation and elongation protein zeta 1)
- FGFR2 (fibroblast growth factor receptor 2)
- FZR1 (fizzy and cell division cycle 20 related 1)
- GALR3 (galanin receptor 3)
- GLP1R (glucagon like peptide 1 receptor)
- GMDS (GDP-mannose 4,6-dehydratase)
- GNB5 (G protein subunit beta 5)
- GPER1 (G protein-coupled estrogen receptor 1)
- HPRT1 (hypoxanthine phosphoribosyltransferase 1)
- HROB (homologous recombination factor with OB-fold)
- IFNA21 (interferon alpha 21)
- KARS1 (lysyl-tRNA synthetase 1)
- KCNJ5 (potassium inwardly rectifying channel subfamily J member 5)
- KHDRBS3 (KH RNA binding domain containing, signal transduction associated 3)
- MTFR1 (mitochondrial fission regulator 1)
- MYL9 (myosin light chain 9)
- NGRN (neugrin, neurite outgrowth associated)
- NNT (nicotinamide nucleotide transhydrogenase)
- NPEPL1 (aminopeptidase like 1)
- NR1I2 (nuclear receptor subfamily 1 group I member 2)
- NT5DC2 (5'-nucleotidase domain containing 2)
- NUCB2 (nucleobindin 2)
- NUP210 (nucleoporin 210)
- PGRMC1 (progesterone receptor membrane component 1)
- PIGB (phosphatidylinositol glycan anchor biosynthesis class B)
- PLXNA1 (plexin A1)
- PPP1R14B (protein phosphatase 1 regulatory inhibitor subunit 14B)
- PSMB10 (proteasome 20S subunit beta 10)
- PSME2 (proteasome activator subunit 2)
- PTPRF (protein tyrosine phosphatase receptor type F)
- RAB27A (RAB27A, member RAS oncogene family)
- RACK1 (receptor for activated C kinase 1)
- SEC61A2 (SEC61 translocon subunit alpha 2)
- SHB (SH2 domain containing adaptor protein B)
- SKP1 (S-phase kinase associated protein 1)
- SNTB2 (syntrophin beta 2)
- SPINK2 (serine peptidase inhibitor Kazal type 2)
- STAT5B (signal transducer and activator of transcription 5B)
- TARBP1 (tRNA guanosine 2 -O-methyltransferase TARBP1)
- TGFBR2 (transforming growth factor beta receptor 2)
- TMEM230 (transmembrane protein 230)
- TRIB1 (tribbles pseudokinase 1)
- UFM1 (ubiquitin fold modifier 1)
- UGCG (UDP-glucose ceramide glucosyltransferase)
- VAT1 (vesicle amine transport 1)
- ZC2HC1C (zinc finger C2HC-type containing 1C)
